# CPC006 MDST8 6H-BRD-K92301463-10.0

Organism: Homo sapiens
Source: Enrichr library LINCS L1000 Chem Pert
Set type: genes differentially expressed after treatment with a drug or compound
Resource: https://clue.io/

Up-regulated or higher (76):
- AAK1 (AP2 associated kinase 1)
- ABR (ABR activator of RhoGEF and GTPase)
- ACOX3 (acyl-CoA oxidase 3, pristanoyl)
- ACTB (actin beta)
- ADAMTS8 (ADAM metallopeptidase with thrombospondin type 1 motif 8)
- AFF1 (ALF transcription elongation factor 1)
- AGK (acylglycerol kinase)
- AGPAT5 (1-acylglycerol-3-phosphate O-acyltransferase 5)
- AKR1C1 (aldo-keto reductase family 1 member C1)
- AMPH (amphiphysin)
- AMZ2 (archaelysin family metallopeptidase 2)
- AP1M2 (adaptor related protein complex 1 subunit mu 2)
- APOC4 (apolipoprotein C4)
- ARID1A (AT-rich interaction domain 1A)
- ASGR2 (asialoglycoprotein receptor 2)
- ATP2B2 (ATPase plasma membrane Ca2+ transporting 2)
- ATP2C1 (ATPase secretory pathway Ca2+ transporting 1)
- BHLHE40 (basic helix-loop-helix family member e40)
- BRCA2 (BRCA2 DNA repair associated)
- BSPRY (B-box and SPRY domain containing)
- CCDC25 (coiled-coil domain containing 25)
- CCHCR1 (coiled-coil alpha-helical rod protein 1)
- CDC42 (cell division cycle 42)
- CDK6 (cyclin dependent kinase 6)
- CHD5 (chromodomain helicase DNA binding protein 5)
- CLEC16A (C-type lectin domain containing 16A)
- CLEC4A (C-type lectin domain family 4 member A)
- CNOT3 (CCR4-NOT transcription complex subunit 3)
- CNOT8 (CCR4-NOT transcription complex subunit 8)
- COL11A2 (collagen type XI alpha 2 chain)
- CORO1A (coronin 1A)
- CPNE3 (copine 3)
- CRYGA (crystallin gamma A)
- CTNS (cystinosin, lysosomal cystine transporter)
- DNAJB4 (DnaJ heat shock protein family (Hsp40) member B4)
- DNTTIP2 (deoxynucleotidyltransferase terminal interacting protein 2)
- EDA (ectodysplasin A)
- EIF4B (eukaryotic translation initiation factor 4B)
- ELF5 (E74 like ETS transcription factor 5)
- ETV5 (ETS variant transcription factor 5)
- FOXJ3 (forkhead box J3)
- GINS2 (GINS complex subunit 2)
- GOLGA1 (golgin A1)
- HADH (hydroxyacyl-CoA dehydrogenase)
- HLF (HLF transcription factor, PAR bZIP family member)
- HLTF (helicase like transcription factor)
- HNRNPH2 (heterogeneous nuclear ribonucleoprotein H2)
- HSPH1 (heat shock protein family H (Hsp110) member 1)
- IFI44L (interferon induced protein 44 like)
- IGHM (immunoglobulin heavy constant mu)
- IL13RA1 (interleukin 13 receptor subunit alpha 1)
- ITGB3BP (integrin subunit beta 3 binding protein)
- KIAA0509
- KLHL35 (kelch like family member 35)
- LHCGR (luteinizing hormone/choriogonadotropin receptor)
- MELK (maternal embryonic leucine zipper kinase)
- MIF (macrophage migration inhibitory factor)
- NALF2 (NALCN channel auxiliary factor 2)
- NREP (neuronal regeneration related protein)
- OGFOD2 (2-oxoglutarate and iron dependent oxygenase domain containing 2)
- OPLAH (5-oxoprolinase, ATP-hydrolysing)
- PHGDH (phosphoglycerate dehydrogenase)
- PKLR (pyruvate kinase L/R)
- PLEKHH3 (pleckstrin homology, MyTH4 and FERM domain containing H3)
- PLXND1 (plexin D1)
- PRELP (proline and arginine rich end leucine rich repeat protein)
- PTK2B (protein tyrosine kinase 2 beta)
- RECK (reversion inducing cysteine rich protein with kazal motifs)
- RETREG2 (reticulophagy regulator family member 2)
- RRAGA (Ras related GTP binding A)
- SASH3 (SAM and SH3 domain containing 3)
- SEC61A2 (SEC61 translocon subunit alpha 2)
- SNTB2 (syntrophin beta 2)
- SOX11 (SRY-box transcription factor 11)
- SSTR3 (somatostatin receptor 3)
- STX1A (syntaxin 1A)

Down-regulated or lower (67):
ACTL7A, ADCK2, ADRB3, AHR, ALOX5AP, APOE, ASCL1, ASMT, ATP2B4, ATP5PD, ATP6V0A1, B3GNT3, BMP3, CALY, CEP76, CHRNG, CLINT1, COX7A2, COX7C, CPA2, CUL4B, CYFIP2, DPY19L2P2, FAM234B, FPGS,
GNA15, GNG5, GRM8, GYG2, HES1, HFE, HLA-DRA, ID2, IGF1R, IGF2R, IGFALS, IGFBP1, IGFBP2, IGHM, IMPG1, KCNG1, KCNN2, KIF17, LDHC, LOX, MAP2K6, NCK2, NPRL3, NRF1, NRG1,
NRSN2, NRXN2, PDIA6, PDPK1, PHC1, PIGF, PNLIPRP2, PPBP, PPP6R1, PRKCI, PRPF18, PYY, RNMT, TBC1D1, TGFB1, XBP1, ZKSCAN4
